Organism: Homo sapiens
Source: Enrichr library LINCS L1000 Chem Pert
Set type: genes differentially expressed after treatment with a drug or compound
Resource: https://clue.io/

Up-regulated or higher (91):
AASS, ADAM11, AGO2, AKAP13, AOX1, APEH, APOE, APPBP2, ARFGAP1, ARHGAP32, ARHGAP33, ARID5B, ASIC2, BABAM2, BAD, BET1, BNIP3L, CA4, CACNA1I, CARMIL1, CASC3, CCL25, CCND1, CDC40, CDC45,
CDHR1, CENPI, CEP85, CGGBP1, CHMP1B, CHRNA3, CHRNG, CLDN7, CLN3, CNPY2, CPNE6, CTBP1, CYP17A1, CYP2C9, DCAF10, DDR2, DENR, DKK3, DNAH3, DOCK6, DR1, EDNRB, EEF1E1, EIF5A, EPHA3,
ERAP1, ERLIN1, ESR1, FAM149B1, FBXO11, FBXO9, FOXG1, GNAI2, GPATCH1, GREM2, GTF2H2B, HAUS5, HBB, HSD17B11, HSF1, JUN, KCNQ1, MISP, MPC2, NR3C1, PIK3R3, PKP3, PMM2, PPIL2, PPP1R17,
PRPF18, PSMA7, PTK2B, PWP1, RPAIN, SNHG20, SYK, SYNGR3, TCERG1, TLCD3A, TMCO1, UBR5, UTP25, VAV3, ZNF148, ZNF33B

Down-regulated or lower (67):
APOOL, ITGA2, MELK, NFIB, BMAL1, HUNK, IDS, TMEM258, POLG2, NEU2, IGFBP1, HUS1, CPNE3, SLC29A1, ASS1, CTTN, PARM1, PKLR, EFHD1, HSPH1, TOX4, CMPK1, OLFML2B, CAPN3, ATP6V0C,
MAPKBP1, ADCK2, ZKSCAN5, NRIP3, ATXN1, RASA1, CPOX, GMFB, COX7A2L, KRT31, BIRC3, ATP2A3, GDI2, LBR, KNOP1, JMJD7, ALDH3B1, LMX1B, GH1, PDLIM1, CILP, KLK8, TMPRSS3, DDX19A, SMYD3,
GZMK, AKAP13, ZWINT, PLPP3, ACOX1, IRF5, HTR3A, CTNND1, DNPH1, ABCD3, BTD, ZXDB, PPP2R5D, CYP2A6, CTNNA1, ADK, OR10J1

Gene set: CPC013 A375 6H-wortmannin-10.0
